Set: GSE180951 6 V 0 BLEOMYCIN MOUSE
Species: Mus musculus
Database: Enrichr library RummaGEO DrugPerturbations 2025
Study: GSE180951
Set type: genes differentially expressed after treatment with a drug or compound
Resource: https://rummageo.com/

Up-regulated or higher (229):
Mecp2, Ciita, Cd79b, Sarm1, Casp14, Lhx1, Gnb2, Tnk2, Pkhd1, Nherf4, Unc5cl, Dcp1b, Vezt, Hexb, Tor4a, Parm1, Mapk3, Clca2, Atxn7l1, Pknox2, Prr12, Eeig1, Kctd14, Pxt1, Nr5a1,
Gen1, Tspyl5, Nhlh1, Oca2, Ivd, Prrc2b, Ccdc61, ZNF282, Srpx, Spats2, Ugt3a1, Rgs12, Cacng5, Ano3, Catsper1, Arhgap9, E2f8, Sertm2, Ubiad1, Frem2, Fsip2, Or52d1, Paqr9, Dlx4, Rexo1,
Tmem138, Tmem134, Slc17a7, Hmg20a, Fyco1, Sh3rf2, Thsd7b, Scnn1g, Arid1a, Was, Napsa, Recql5, Lrrc61, Xk, Loxl1, Vamp1, Hook3, Cyb561a3, Otogl, Plk1, Mcrip1, Dpyd, Cd22, Slc24a3, Spmip5,
Kcnj2, Mlc1, Camkk2, Spata3, Klhl20, Usp18, Kmt2d, Dnah5, Dennd1c, Zfp668, Keap1, Atp2a3, Psmb10, Ap5z1, Esyt1, Lcn2, Gpr34, Ffar4, Entpd6, Hoxb13, Szt2, Usp5, Zfp618, Adamts20, Apeh,
CKMT1B, Cnp, Muc5ac, Tmem221, Kmo, Atp2c2, Asic1, Rabep2, Ano2, Flad1, Tbc1d10c, Myh4, Gga2, Zyg11a, Fbxw5, Cfap20dc, Kcnk4, Ak7, Akap8l, Fank1, Il36rn, Ciz1, Enox1, Vars2, Kcng1,
Mknk2, Evi5l, Rin3, Mtnap1, Map3k14, Sfrp2, Zer1, Pank2, Zkscan8, Shox2, Ankrd16, Cops7b, Muc16, Myh2, Grk2, Akap5, Myo1c, Uba7, Tnfrsf13b, Dlx6, Hdac7, Myh13, Miip, Clybl, Fcmr,
Hectd3, Otof, Map7d2, Pkmyt1, Elavl2, Spag16, Ppp4r1, B4galnt1, Nxpe4, Vwa2, Ints7, Aplf, Ltk, Slc40a1, Fyb2, Neb, Capstert, Epcam, Foxe1, Bicral, Ptp4a3, Haao, Wrap53, Rgl2, Sim1,
Lama1, Comt, Naprt, Grm8, Cylc2, Cad, Pgm1, Egflam, Mvb12a, Micall2, Gtf2ird1, Sypl2, Pik3r2, Arpc1b, Rnf166, Clstn3, Icosl, Rspo2, Lgsn, Slc6a13, ZNF839, Fezf2, Gnpat, Limd2, Fam186a,
Shc3, Pnpla5, Gpr158, Rassf2, Rdh12, Agap2, Tkfc, Ndst1, Epha8, Nxpe3, Kctd1, Galnt5, Lyl1, Iqcf3, Ptch2, Trrap, Pik3c2b, Rnaseh2b, ISOC2, Ttll8, Cftr, Dgkk, Ltb, Arid3c, Vars1,
Ctdsp1, Slc43a2, Mrtfa, Cd52

Down-regulated or lower (454):
Ebf1, Baz1a, Padi2, Zfp655, Smndc1, Mbnl2, Cdk11b, Hnrnpa3, Il18r1, Top1, Mbtd1, Ptbp2, Xpr1, Luc7l2, Arpc3, Abraxas2, Plk4, Matr3, Mamdc2, Nfatc3, Errfi1, Wdr45b, Hapstr1, Cspp1, Haus3,
Casp3, Nup153, Nsun4, Rnf146, Pten, Tmem250, Hspa9, Srsf7, Rnpc3, Acvrl1, Ythdf3, Klf9, Zcchc9, Cytip, Map1lc3b, Wsb1, Slc26a1, Il2rb, Gba1, Pdhb, Srsf6, Tg, Ik, Apobec4, Cdk12,
Bsdc1, Tex10, Smim7, Clint1, Itprip, Spty2d1, Vps18, Haus2, Alpk2, Nop56, Msantd7, Esf1, Srsf3, Rps27a, Maff, Prkx, Thoc7, Ube2s, Trib1, Ipmk, Cebpz, Higd1a, Zkscan14, Surf2, Nolc1,
Got1, Cd8a, Etf1, Btg3, Aph1b, Mgme1, Cyb5d1, Tcf7l2, Tra2a, Bud31, Nufip1, Rnf138, Brd2, ZNF644, Tinf2, Kif18a, Krr1, Slc38a2, Patl1, Fam50a, Dhx9, Cyth2, Il10ra, Rbm18, Bfar,
Wbp11, Tra2b, Csde1, Tcp11l2, Dnajb4, Oga, Dis3l2, St13, Ddx21, Hspd1, Atf4, Fam76b, Clk1, Cxcr4, Srsf11, Uspl1, Pcf11, Ccnl2, Thbs3, Steep1, Malt1, Hmgb1, Rlf, Ccnl1, Efnb2,
Coq10b, Gla, Ppp1r10, Zfp639, Rasa3, Gmfb, Rchy1, Tardbp, Ubxn4, Bhlha15, Smarca5, Mkln1, Usp15, Pou6f1, Oser1, Taf7, Noazfp, Tor1aip2, Ube2b, Fpgt, Slc4a7, Rnf4, Mpc2, Dnttip2, Wdr81,
Prdx5, Rap1b, Dnajb9, Manf, Mafg, Nfatc4, Tmem100, Sec61g, Parp8, Cd3g, Spag4, Rpusd2, Smcr8, Pbdc1, Zfp830, Ccl5, Aspm, Kdm6a, Idh3a, Arl4c, WASHC2C, Polr1h, Slc20a1, Slu7, Hspa14,
Rlim, Nabp1, Serinc1, Abca9, Med22, Cry1, Luc7l, Dennd4a, Hnrnpa2b1, Pik3cb, Dipk2a, Klf4, Fhl2, Ifi35, Kdm4c, Arl4a, Lrrc4b, Rap1gap2, Ilf2, Txndc16, Snu13, Srek1, Vsir, Msmo1, Tmed5,
Hilpda, Umps, Mycbp, Foxn3, Thoc1, Nol7, Sptbn1, Trappc1, Sfmbt1, Bclaf1, Kcnk6, Cimap3, Jmjd1c, Cxadr, Tomt, Psmd9, Lat, Cnnm4, Cnot6l, Impact, Ppp2r2d, Oaz1, Gmnn, Eif3a, Mtch2,
Erlin1, Togaram1, Prpf39, Cdkn1b, Clk4, Kpna4, Dbf4, Ipo9, Stip1, Tmem108, Ets2, Hmgcr, Smg7, Cst7, Mapk1ip1l, C1galt1c1, Gfod1, Zbtb35, Rbm25, Islr2, Sfpq, Arid4b, Morf4l2, Dhx15, Brix1,
Itgb3, Gzma, Pgrmc1, Dbr1, Adamts6, Ndel1, Dnaja1, Tpp2, Cd7, Kdm5a, Nkg7, Hspa8, Gtpbp4, Srsf5, Nipbl, Arid5a, Qki, Dbn1, Ddx5, Pmaip1, Pomc, Hspa5, Smarce1, Dyrk1a, Rbm39,
Sdcbp, Arrdc3, Rtf1, Ovol3, Uhrf2, Iqcb1, Fxr1, Pabpc1, Med4, Plpbp, Ppp1r11, Birc2, Ahsa1, Epm2aip1, Camsap2, Tcp1, Dhx36, Dimt1, Leng9, Nubp2, Zscan18, Rab5a, Zfp654, Hnrnph1, Gar1,
Rita1, Ipo7, U2af1, Atg14, Thumpd1, Trim25, Avl9, Tmbim4, Ddx3x, Ncr1, Tbc1d15, Gtf2h1, Med7, Rpl3l, Kmt2e, Stat3, Arl5b, Eif5, Fbxo11, Dusp1, Ppp2r2a, Fyb1, Ets1, Ankrd9, Cert1,
Mcm2, Strap, Itgb5, Inpp4b, Nsd3, Usp12, Stx5a, Cct7, Cd300lb, Atp2b1, Pard3, Bcl11b, Utp18, Snx5, Copb1, Ddx50, Cep120, Ccl2, Herpud2, Mxra7, Arf4, Rbbp4, Nemf, Hnrnpf, Cd36,
Pnpla8, Hmgb2, Kif13b, Fdxacb1, Rsbn1l, Senp6, Jmy, Sharpin, Itk, Polr1f, Fbxw2, Morf4l1, Gpbp1, Cep57, Smg1, Nktr, Eif2s2, Cops4, Tsc22d1, Art5, Cct6a, Armcx3, Lztfl1, Tmed10, Azin1,
Pabpc4, Chmp1b, Ing3, Zranb1, Hipk3, Kpna1, Adss2, Polr2m, Prrt1, Eif2ak3, Lrrc57, Ube2d3, Cd8b1, Cct4, Ergic2, Kbtbd2, Slbp, Snrpc, S100a4, Atp5mk, Jcad, Sla, Akap13, Zc3h7a, Olfm1,
Xpo1, Hnrnpu, Usp6nl, Pnrc1, Saraf, Nab1, Ccr7, Arih1, Ube2g2, Atp5f1b, Eif4b, Uimc1, Ddit3, Cfap251, Ythdc1, Hsp90aa1, Fam107b, Ddx47, Slc25a36, Kif20a, Arfrp1, Pde4d, Siral2, Urb2, Marchf7,
Zfand5, Tdrp, Atp6v1h, Pcp4l1, Mrps30, Tut7, Vamp4, Mtrex, Afg2a, Dusp6, Hs3st1, Ccdc86, Rps6ka5, Hmces, Fnip1, Phykpl, Wdr26, Rbm26, Utp15, Ctsl, Hcfc1r1, Slc16a1, Il1b, Cenpk, Taf1d,
Tlk2, Plin1, Mat2a, Nucleolin
